Single Diverse Idiopathic Pulmonary GSE94555 1
Homo sapiens, Enrichr library RNAseq Automatic GEO Signatures Human

Study: GSE94555
Set type: genes differentially expressed between conditions of a GEO RNA-seq study

Up-regulated or higher (250):
S100A2, SOX4, SLC4A2, ANPEP, CYBA, TMEM184A, ANOS1, WNK2, PPL, FHL2, MICAL3, AXL, ABCA12, ABCC3, PARD3B, MUC4, TIMP1, ACTBL2, SH3BP4, ERCC2, THBS1, ITGB4, DBN1, PRTFDC1, NXN,
IRS1, CNN2, MST1R, ITGB3, RPL9P7, PLXNB2, HDAC9, CYP2S1, LGR4, MYH14, PCNX2, PPP1R13L, SPATS2L, LAMB3, KRT7, SEMA3C, IGFBP3, PLXNA1, HSPG2, RIN3, FBLIM1, CGN, WEE1, F3, CACNG4,
FBXW10B, GLIPR1, FN1, PFKP, PHLDA1, CFB, PAQR4, PTAFR, CLIP4, FSTL3, ABCC1, EMB, ITGB5, MAP1B, FAM167A, CCNO, RP11-169K16.8, MTCL1, COL4A2, CCND1, PDLIM7, PLAU, GRHL1, NEURL1B, KLF7,
PDCD1LG2, TNIP1, ITGB8, GPR39, TMPRSS11E, ITGA5, PHLDB2, SLC60A1, SERPINF1, PHACTR3, UNC5B, NLGN4Y, TRAF5, CARD11, BCR, TNFAIP2, SH3PXD2B, PLEC, SH3RF2, MYL9, DRC11, TUBB3, MBOAT2, LAMB2, ZYX,
DIP2C, TTC39C, NCALD, PLXNB1, PKD1P6, NDST1, PDLIM4, LLGL1, SCNN1B, TSKU, ALDH1B1, AKAP12, SIRPB2, CDCP1, SRGAP1, STK39, CAVIN2, TUBB6, TMOD2, UNC5C, SLC35E2B, LRRN1, COL18A1, PAQR7, RBMS3,
SEMA7A, ABCC5, CAV1, MMP12, SYNPO, SERPINB3, ALDH1A3, CELSR1, CDH11, PLOD1, BMPR1B, IGFBP5, ANKRD36, TSPAN1, LGALS9, IFI27, UHRF1, GSDME, SPOCD1, MARCKS, KCNN4, ZIK1, ACTN1, COTL1, CDH3,
MX2, NFIA, TAGLN, EFNA5, NAV1, ADGRG1, KRTAP2-3, EVC, EDN2, PDGFD, LY6D, CPLANE1, PAG1, B3GNT3, TRPV4, SHANK2, BAG2, SCG5, FSTL1, PORCN, EPPK1, KRT80, PLEKHG1, CXCL6, FOSL2,
LOC102724560, WDR1, FAT1, AGRN, PLXNB3, TFDP1, H2AC25, SYNJ2, MMP13, PRICKLE2, HID1, CAMK1D, PTPRF, UGT1A3, TSPAN2, ECE1, CXCL1, ANKRD36B, MYH9, PLPP2, PRSS23, CX3CL1, EPS8L2, CHRNB1, MUC13,
SLC16A2, DST, CDCA7, ANO1, NUP210, DAGLA, EYA2, RSU1, PALM2AKAP2, FUT2, ZNF469, GREB1L, SPATA20, BIK, AKR1B1, CALD1, SEPTIN11, MMP7, HEG1, PTPRG, ARHGAP42, CD24, SULF1, PADI1, COXFA4L3,
LAMA5, ZMAT3, PROM2, OAS3, CCDC9B, OPTN, GALNT6, TGFB2, NAV2, RP11-460N11.2, LRRC8A, PKD2, ANKRD33B, PALLD, KRT17, PRKX, HS6ST2, VSTM2L, GPX8, GBP1, PRSS12, CYP24A1, CSGALNACT1, THSD4, ZNF185

Down-regulated or lower (250):
ABHD3, ABRACL, ACP3, AGR2, AHCYL1, AIDA, ALDH1A1, AMD1, ANXA1, ANXA5, ARFGEF3, ARG2, ARHGAP31, ARHGEF35, ARID5B, ARL8B, ARMCX3, ATP1A1, ATP6V0A1, ATP7A, BCCIP, BEX2, BRAF, BTBD3, C8A,
C9orf72, CA8, CACHD1, CASP10, CASP4, CCDC50, CCL20, CCNT1, CD274, CD44, CEMIP2, CEP70, CFTR, CHAC2, CHCHD7, CNST, CPSF6, CREG1, CREM, CSTF3, DCDC2, DCUN1D3, DEGS1, DGKG, DNAJC3,
DNTTIP2, DYNLT1, EDNRB, EFL1, EIF3CL, ELL2, ERP44, FABP5, FAM110C, FAM89A, FBXO3, FBXO30, FGGY, FILIP1L, FNIP2, FOXP1, FTH1, FTLP3, FZD7, G3BP2, GABARAPL1, GALC, GALNT4, GCNT2, GHITM,
GNPDA1, GOLIM4, GOLPH3L, GPAT3, GSTA4, GSTO1, HEXB, HOOK1, HSP90B1, HSPA1A, HSPA1B, HSPB8, HSPH1, IER5, IGF2R, IL6ST, IMPA1, IPMK, ISOC1, KLHL15, KLHL2, LAPTM4A, LGALS3, LGMN, LIFR,
LMAN1, LONRF1, LRRK2, LYSET, MAFG, MAN1A1, MAPK8, MAPRE2, MCCC1, MCTP1, MED21, MFAP3L, MLEC, MOB1B, MPZL3, MR1, MREG, MRPL32, MT-ND1, MT-ND2, MTND2P28, NAP1L2, NCMAP, NECAB1, NPC1,
NUP58, NUS1, OSTM1, PAIP2, PARD6B, PCGF5, PDCD4, PDIA4, PDIA6, PEA15, PEG3, PELI1, PELI2, PHACTR2, PHF10, PIGA, PIR, PJA2, PLA2G12A, PLAG1, PLEKHB2, PLPP5, PNP, PNRC2, POLR2A,
POLR2K, PPFIBP2, PPP2R3A, PRDX6, PREX2, PRPS1, PRRG1, PSMA1, PTGR1, PTGR3, RAB8B, RAPGEF2, RASGEF1B, RBBP7, RBM11, REL, RHEB, RNF11, RNF128, RNF169, RP11-255H23.2, RPL21, RPL9P8, RPS12, RPS27,
RPS4X, RPS6KA3, RRAGD, RTN4, SAMD5, SAV1, SC5D, SDC2, SDCBP, SEC62, SEL1L3, SELENOK, SEM1, SGMS2, SH3BGRL2, SLAIN1, SLC13A3, SLC19A2, SLC26A9, SLC41A1, SLC6A6, SLC71A1, SLC9A1, SNX1, SPAG9,
SPART, SPOPL, SPRING1, SPRY4, SPTSSA, SRXN1, STARD3NL, STK40, SUCO, SURF4, TAF9, TAOK3, TDRKH, TENT5C, TLR2, TM2D3, TM4SF1, TMEM126B, TMEM167A, TMEM167B, TMEM243, TMEM38B, TMEM45B, TMEM64, TNFSF15,
TOMM5, TPMT, TPT1, TREM1, TRIB1, TRMT11, TSPAN13, TSPAN3, TSPYL2, TUT7, TVP23C-CDRT4, TXNDC5, TXNRD1, UGDH, UGT8, USP12, USP38, USP53, VCP, VKORC1L1, VWA5A, ZNF280C, ZNF442, ZNF697, ZNF878
